Organism: Homo sapiens
Source: Enrichr library HDSigDB Human 2021
Set type: gene signatures collected for Huntington's disease research
Resource: https://www.hdinhd.org/

Genes (1941):
AAK1, ABCC8, ABCG4, ABI2, ABLIM1, ABLIM3, ABRACL, ACHE, ACO1, ACOT9, ACSL4, ACSL5, ACTL6B, ACTN2, ACTR10, ACTR3, ACTR3B, ACVR1B, ACVR2A, ADAMTS3, ADAR, ADARB1, ADARB2, ADCY1, ADCY5,
ADCY7, ADCYAP1, ADD2, ADGRA1, ADGRG2, ADGRL2, ADSS2, AFF3, AGAP3, AGTPBP1, AHI1, AJAP1, AK5, AKAP17A, AKAP17BP, AKAP5, AKAP6, AKT3, ALDH1B1, AMER3, AMN, AMPH, AMZ2, ANK1, ANKRD12,
ANKRD13D, ANKRD33B, ANKRD34A, ANKRD34B, ANKRD50, ANKRD63, ANXA7, AP1AR, AP1G1, AP1S2, AP1S3, AP2A2, AP2B1, AP3B2, AP3M2, APAF1, APBA1, APBA3, APPL1, AR, ARAF, ARF3, ARFGEF3, ARFIP2, ARG2,
ARHGAP15, ARHGAP20, ARHGAP25, ARHGAP26, ARHGAP44, ARHGAP6, ARHGDIB, ARHGDIG, ARHGEF7, ARID4A, ARK2C, ARMC10, ARMC6, ARMC8, ARMC9, ARMCX1, ARMCX2, ARMCX3, ARMCX4, ARMCX5-GPRASP2, ARPC3, ARPP19, ARPP21, ARRB2, ASAP1,
ASIC2, ASNS, ASPH, ASPHD1, ASXL1, ATE1, ATF2, ATG2B, ATG9A, ATG9B, ATL1, ATP10A, ATP10D, ATP13A2, ATP1A3, ATP2A2, ATP2B1, ATP2B2, ATP2B3, ATP5IF1, ATP6AP2, ATP6V0A1, ATP6V0C, ATP6V1A, ATP6V1B2,
ATP6V1C1, ATP6V1D, ATP6V1G2, ATP8A2, ATP8B2, ATRNL1, ATRX, ATXN1, ATXN7L1, B3GALNT1, B3GALT2, B3GNT9, B4GALNT1, B4GALNT4, B4GALT5, B4GALT6, BACE1, BAG4, BAIAP2, BAIAP3, BASP1, BBLN, BBS1, BBS4, BBS5,
BCAS2, BCL11A, BCL11B, BDNF, BEAN1, BEND6, BEX1, BEX2, BEX4, BHLHE22, BID, BLOC1S6, BMERB1, BNIP5, BOK, BRAF, BRD3OS, BRD8, BRINP1, BRINP2, BRSK2, BSN, BTBD10, BTBD6, BTBD8,
BUB1B-PAK6, BYSL, C1QL3, C1QTNF12, C1QTNF2, C1QTNF4, C2CD2L, C2CD4C, C2CD5, CA10, CA11, CA12, CA4, CABLES2, CABP1, CACFD1, CACNA1A, CACNA1B, CACNA1C, CACNA1E, CACNA1G, CACNA1H, CACNA2D1, CACNA2D3, CACNB1,
CACNB2, CACNB3, CACNB4, CACNG2, CACNG3, CACNG5, CADM3, CADPS, CADPS2, CALB1, CALB2, CALCA, CALM1, CALM2, CALM3, CALN1, CALY, CAMK1D, CAMK1G, CAMK2A, CAMK2B, CAMK2D, CAMK2N2, CAMK4, CAMKK2,
CAMKV, CAMSAP1, CAMSAP3, CAMTA1, CAMTA2, CAND1, CAPRIN1, CARD10, CARTPT, CASD1, CASTOR2, CASTOR3P, CBARP, CBFA2T3, CBLN1, CBLN2, CBLN4, CBX6, CCBE1, CCDC106, CCDC112, CCDC120, CCDC149, CCDC177, CCDC184,
CCDC30, CCDC32, CCDC71, CCK, CCKBR, CCL27, CCL4, CCL4L1, CCL4L2, CCN3, CCNC, CCNI, CCNT2, CCSAP, CCSER1, CD200, CD24, CD34, CD99L2, CDADC1, CDC42, CDC42EP3, CDH13, CDH15, CDH22,
CDH7, CDH8, CDH9, CDHR1, CDK5R1, CDK5R2, CDKL1, CDKL2, CDKL4, CDKN1A, CDKN2D, CDS1, CELF1, CELF2, CELF4, CELF5, CELF6, CELSR2, CELSR3, CEMIP, CEND1, CENPW, CEP170B, CEP19, CERS4,
CERS6, CFAP20DC, CFAP410, CGN, CGREF1, CHAC1, CHAMP1, CHCHD4, CHCHD6, CHD3, CHD5, CHGA, CHGB, CHL1, CHM, CHML, CHMP1B, CHMP1B2P, CHMP2B, CHN1, CHODL, CHRFAM7A, CHRM1, CHRNA3, CHRNA7,
CHRNB2, CHST15, CHSY3, CIAPIN1, CISH, CIT, CITED2, CKMT1A, CKMT1B, CLDN2, CLIC5, CLIC6, CLIP1, CLMP, CLSTN1, CLSTN2, CLSTN3, CLVS2, CMAS, CMPK1, CNIH2, CNIH3, CNKSR2, CNNM1, CNR1,
CNRIP1, CNTN3, CNTN4, CNTN6, CNTNAP2, CNTNAP4, COA7, COBL, COCH, COIL, COL19A1, COL5A1, COL6A1, COL6A3, COL8A1, COPG1, CORO1A, COX6A2, CPEB3, CPLX1, CPLX2, CPLX3, CPNE4, CPNE5, CPNE6,
CPNE7, CPNE8, CRABP1, CRACD, CRACDL, CREG2, CRH, CRHBP, CRHR1, CRIM1, CRLF2, CRMP1, CROCC, CRYM, CSNK1E, CSNK1G1, CSRNP2, CSRNP3, CSRP2, CSTF3, CTTNBP2, CTU1, CTXN1, CTXN2, CUL2,
CX3CL1, CXADR, CXCL12, CXXC4, CYB561, CYB5R1, CYGB, CYP11A1, CYP26B1, CYP46A1, CYP4X1, CYRIA, CYRIB, CYS1, CYYR1, DAAM1, DAPK1, DBN1, DBNDD1, DCAF12L1, DCAF12L2, DCAF5, DCAF6, DCAF7, DCK,
DCLK1, DCLK3, DCN, DCX, DDN, DDX5, DEF6, DENND2A, DENND3, DENND5B, DENND6A, DENR, DGCR8, DGKD, DGKE, DGKG, DGKK, DGKZ, DHPS, DHX57, DIPK1B, DIRAS1, DIRAS2, DISP2, DKKL1,
DLAT, DLEU7, DLG2, DLG3, DLG4, DLGAP4, DLX6-AS1, DMTN, DMXL2, DNAJA1, DNAJB5, DNAJC27, DNAJC5, DNAJC6, DNAL1, DNM1, DNM1L, DNM2, DNM3, DOC2A, DOC2B, DOC2GP, DOCK3, DOK4, DPF1,
DPP10, DPP6, DPYSL3, DPYSL5, DR1, DRC1, DRD1, DSEL, DSP, DTD1, DTL, DUSP14, DUSP4, DUSP8, DYNC1I1, DYRK2, DZANK1, DZIP3, EBF1, EBF3, ECEL1, EEF1A2, EFNA3, EFNA5, EFNB2,
EGFL7, EGR2, EGR3, EGR4, EHBP1L1, EID1, EID2, EIF1AX, EIF1AY, EIF4A2, EIF4E2, ELAPOR1, ELAVL2, ELAVL4, ELK3, ELMOD1, ELOC, ELP3, EML5, ENC1, ENO2, ENOX1, ENSA, ENTPD4, EPB41L1,
EPC2, EPHA3, EPHA4, EPHA5, EPHA7, EPHA8, EPHB2, EPHB6, EPHX4, EPM2AIP1, ERC1, ERC2, ERGIC2, ESR1, ESRRG, ETS2, EVL, EXOC3, EXOC6, FABP3, FADD, FADS3, FAIM2, FAM110B, FAM120B,
FAM124A, FAM131A, FAM13B, FAM163B, FAM169A, FAM171A2, FAM174B, FAM241B, FAM246A, FAM246B, FAM246C, FAM81A, FANK1, FAP, FAR2, FAT4, FAXC, FBLL1, FBXL16, FBXL2, FBXO25, FBXO31, FBXO41, FBXO45, FBXO9,
FBXW7, FBXW9, FCHO1, FEZF2, FGD5, FGF12, FGF13, FGF14, FGF9, FHIP1B, FHL2, FHOD3, FIBCD1, FILIP1, FKBP1B, FKBP3, FLNB, FLOT2, FLRT2, FLRT3, FLYWCH2, FNBP1L, FNDC9, FOSL2, FOXG1,
FOXJ3, FOXP1, FOXP2, FRAT1, FRAT2, FRMD3, FRRS1L, FRY, FSD1, FST, FSTL5, FXYD5, FXYD7, FYTTD1, G3BP2, GAB2, GAB4, GABARAPL1, GABARAPL3, GABRA1, GABRA3, GABRA5, GABRB3, GABRD, GABRG2,
GABRG3, GAD1, GAD2, GALNT9, GALNTL6, GAP43, GARNL3, GASK1B, GBA2, GCNT2, GDA, GDAP1, GDAP1L1, GDI1, GEMIN6, GFOD2, GFRA2, GGA2, GJD2, GLCE, GLE1, GLRA2, GLRA3, GLS, GMCL1,
GMCL2, GMPS, GNAL, GNAQ, GNAZ, GNB1, GNB5, GNE, GNG13, GNG2, GNG3, GNL1, GNL3L, GOLGA7B, GOLT1B, GON7, GOT1, GPATCH4, GPI, GPR12, GPR135, GPR22, GPR26, GPR6, GPR61,
GPR83, GPR85, GPR88, GPRASP2, GPRIN1, GPRIN3, GPSM1, GRAMD1B, GRB10, GREM2, GRIA1, GRIA2, GRIA3, GRIK1, GRIK3, GRIN1, GRIN2B, GRIP1, GRK6, GRM2, GRM5, GRM7, GRM8, GRP, GSDME,
GSK3B, GSPT2, GTF2H5, GUCY1A1, GUCY1A2, GUCY1B1, HABP4, HACE1, HAP1, HAPLN4, HAS3, HCN1, HCRTR1, HDGFL3, HECTD4, HECW1, HERC1, HERC3, HIPK3, HIVEP2, HIVEP3, HK1, HKDC1, HNRNPD, HOMER1,
HOOK1, HOOK2, HPCA, HPCAL1, HPCAL4, HPRT1, HRK, HS3ST2, HS3ST4, HS3ST5, HS6ST1, HS6ST2, HSBP1, HSDL1, HSPA12A, HSPBP1, HSPH1, HTR1B, HTR2C, HTR3A, HTR5A, HTR7, ICA1, ICA1L, ICAM5,
ICE1, IDH3A, IFIT1, IFIT1B, IFNGR2, IFT88, IGF1, IKZF4, IL1RAPL2, IL34, ILDR2, IMPDH1, INA, INAFM1, INHA, INIP, INPP1, INPP4A, INPP4B, INPP5F, IPCEF1, IPO4, IQSEC2, IQSEC3, IRAK1BP1,
IRGQ, IRS4, ISL1, ISLR2, ISYNA1, ITFG1, ITGA3, ITPKA, ITPR1, ITSN1, IVNS1ABP, JADE3, JAKMIP1, JAKMIP2, JAZF1, JPH3, JPH4, JPT1, KALRN, KANTR, KBTBD7, KCNA4, KCNA5, KCNAB1, KCNAB2,
KCNB1, KCNC1, KCNC2, KCND2, KCNF1, KCNG1, KCNH1, KCNH2, KCNIP2, KCNIP4, KCNJ13, KCNJ3, KCNJ9, KCNK12, KCNK9, KCNMA1, KCNMB2, KCNMB4, KCNQ2, KCNQ3, KCNQ5, KCNS2, KCNT1, KCNT2, KCNV1,
KCTD16, KCTD8, KDM2B, KHDRBS2, KHDRBS3, KHNYN, KIAA0319, KIAA0408, KIAA0513, KIAA1217, KIAA1671, KIDINS220, KIF2A, KIF3A, KIF3B, KIF3C, KIF5C, KIFAP3, KIFC2, KIT, KITLG, KL, KLC1, KLF16, KLF5,
KLHDC1, KLHDC2, KLHDC8A, KLHL1, KLHL12, KLHL22, KLHL23, KLHL29, KLHL8, KRT12, KRT222, KRT72, KRT73, L1CAM, L3MBTL3, LAMB1, LAMP5, LANCL2, LCK, LCMT1, LDB2, LEFTY1, LEFTY2, LGI1, LGI2,
LHFPL4, LHFPL5, LHX9, LIMD2, LIMK2, LIN7A, LIN7B, LINC02210-CRHR1, LINGO1, LMBR1, LMLN, LMO1, LMO3, LMO4, LMO7, LMTK2, LNPK, LONRF2, LORICRIN, LPGAT1, LPL, LRCH1, LRFN2, LRFN5, LRP11,
LRRC24, LRRC3, LRRC3B, LRRC4C, LRRFIP1, LRRN2, LRRTM1, LRRTM3, LRRTM4, LSM11, LSM8, LST1, LUC7L, LY6E, LY6H, LYNX1, LYNX1-SLURP2, LYPD1, LYPD6B, LYRM9, LYSMD4, LZTFL1, LZTS1, MADD, MAF,
MAGEE1, MAGI1, MAL2, MAP2K4, MAP3K12, MAP3K5, MAP3K9, MAP4, MAP6, MAP7D2, MAP9, MAPK1, MAPK10, MAPK11, MAPK8, MAPK8IP2, MAPKBP1, MAPRE2, MAPT, MARCHF1, MARCHF11, MARCHF4, MARCHF9, MARK1, MARVELD1,
MAST1, MAT2A, MATK, MAX, MBD5, MBLAC2, MCF2L, MCTP1, MCTS1, MCUB, ME3, MEAF6, MECP2, MED14, MEF2C, MEF2D, MEG3, MEG8, MET, MGAT4A, MGAT4B, MGAT5B, MGST3, MIAT, MICU3,
MINAR1, MINAR2, MIR124-1HG, MKRN1, MKRN3, MKRN4P, MKX, MLIP, MLLT11, MMP17, MMP24, MN1, MNDA, MOAP1, MOB4, MORN4, MOXD1, MPP3, MPPED1, MRAP2, MSC, MSRA, MTFP1, MTMR4, MTMR7,
MTMR9, MTURN, MTUS2, MYADM, MYCBP2, MYCN, MYH10, MYH3, MYH6, MYH7, MYL12A, MYL12B, MYL4, MYO16, MYO1B, MYO5A, MYO5B, MYO9A, MYT1L, NAA25, NABP1, NAE1, NAGK, NALCN, NANOS1,
NANP, NAP1L2, NAP1L3, NAP1L5, NAPB, NAPG, NARS1, NAT14, NAV1, NAV3, NBEA, NCALD, NCAM1, NCDN, NCEH1, NCK2, NCOA7, NCS1, NDEL1, NDFIP1, NDFIP2, NDN, NDNF, NDRG3, NDRG4,
NDUFA10, NDUFAF5, NECAB1, NECAB2, NECAB3, NECAP1, NECTIN3, NEDD4L, NEFH, NEFL, NEFM, NEGR1, NELL1, NELL2, NETO1, NETO2, NEURL1, NEURL1B, NEUROD1, NEUROD6, NEXMIF, NEXN, NFATC2, NFKBID, NFX1,
NFYB, NHLH2, NICN1, NIP7, NIPSNAP1, NKRF, NMNAT2, NMT2, NNMT, NOCT, NOL4, NOS1, NOS1AP, NOVA2, NPAS4, NPNT, NPR3, NPRL2, NPTX1, NPTX2, NPTXR, NPY, NPY1R, NPY2R, NPY5R,
NR4A2, NR4A3, NREP, NRG3, NRGN, NRIP1, NRIP3, NRN1, NRSN1, NRSN2, NRXN3, NSD3, NSF, NSG1, NSG2, NT5DC3, NTF3, NTNG1, NTRK2, NTS, NTSR1, NUB1, NUCB2, NUCKS1, NUDCD3,
NUS1, NWD2, NXPE3, NXPH1, NXPH2, NXPH3, OBI1, OCIAD2, OCLN, OGFRL1, OGN, OLA1, OLFM1, OLFM2, OLFM3, OPN3, OPRL1, ORAI2, OSBPL10, OSBPL3, OSBPL5, OSBPL6, OTUB1, OTUD7A, OTULINL,
OXTR, PACS1, PACSIN1, PAGR1, PAIP1, PAK6, PALM2AKAP2, PANX2, PAPOLG, PAPPA2, PAQR9, PARP6, PBX2, PCBP2, PCBP3, PCDH19, PCDH8, PCDHA1, PCDHA10, PCDHA11, PCDHA13, PCDHA2, PCDHA3, PCDHA4, PCDHA5,
PCDHA6, PCDHA7, PCDHA8, PCDHA9, PCDHAC1, PCDHAC2, PCDHB13, PCDHB14, PCDHB16, PCDHB3, PCDHB4, PCDHB5, PCDHB8, PCLO, PCMT1, PCNX1, PCNX4, PCP4, PCSK2, PCSK5, PDE10A, PDE1A, PDE2A, PDE4D, PDGFB,
PDIK1L, PDLIM7, PDP1, PDS5B, PDXP, PDZD2, PDZD4, PEG3, PENK, PEX5, PFKP, PGAM5, PGBD5, PGM2L1, PGR, PGRMC1, PHF13, PHF24, PHTF2, PIEZO1, PIGK, PIM2, PIP5K1C, PIP5KL1, PITPNA,
PITPNM1, PITPNM3, PJA1, PJA2, PKIA, PKIB, PLA2G15, PLA2G4E, PLCB4, PLCH1, PLCL2, PLCXD1, PLCXD2, PLCXD3, PLD3, PLEKHM3, PLK2, PLPPR1, PLPPR2, PLPPR4, PLS3, PLVAP, PLXDC1, PLXNA1, PLXNA2,
PLXNC1, PLXND1, PMAIP1, PNCK, PNMA1, PNMA2, PNMA8A, PNMA8B, PNOC, PNPO, PODXL2, POLR1G, PPA1, PPARGC1B, PPFIA2, PPFIA3, PPFIA4, PPM1A, PPM1E, PPM1H, PPP1R11, PPP1R12B, PPP1R13B, PPP1R14C, PPP1R1B,
PPP1R26, PPP2R2C, PPP2R5C, PPP3CA, PPP3CB, PPP3R1, PRDM8, PREP, PREPL, PRICKLE2, PRKAA2, PRKAB2, PRKACB, PRKAR1B, PRKAR2B, PRKCA, PRKCB, PRKCE, PRKCG, PRKCH, PRMT2, PRMT8, PROKR2, PRPF31, PRPH,
PRPS1, PRPS2, PRR36, PRRC2B, PRRG3, PRRT1, PRRT2, PRRT3, PRSS12, PRUNE1, PRUNE2, PSD, PSIP1, PSMC6, PTBP2, PTCHD1, PTEN, PTGER3, PTGS1, PTH2R, PTHLH, PTK2B, PTPN3, PTPN5, PTPRK,
PTPRN, PTPRN2, PTPRR, PVT1, PWP2, PWWP2B, PXYLP1, PYHIN1, QTMAN, R3HDM2, R3HDM4, RAB11FIP5, RAB14, RAB15, RAB26, RAB27B, RAB3A, RAB3B, RAB3C, RAB3D, RAB3IP, RAB40A, RAB40AL, RAB40B, RAB6A,
RAB6B, RAB6C, RAB6D, RAB9B, RABGAP1L, RAC3, RAD23B, RAI14, RALYL, RAMP3, RANBP6, RANGAP1, RAP1GAP2, RAPGEF2, RAPH1, RARB, RASGEF1A, RASGEF1C, RASGRF1, RASGRF2, RASGRP1, RASGRP2, RASL10A, RASL11B, RASSF3,
RASSF5, RBBP6, RBBP7, RBFOX1, RBFOX2, RBFOX3, RBM24, RBM43, RBMS3, RBP4, REEP1, REEP2, RELL2, RELN, REM2, REPS2, RERG, RESP18, RFLNB, RFXAP, RGMB, RGS10, RGS11, RGS17, RGS19,
RGS2, RGS4, RGS8, RGS9, RHBDL1, RHEBL1, RHOBTB1, RHOF, RHOT1, RHOV, RIC8B, RIMBP2, RIMS1, RIMS3, RIMS4, RIN1, RIOX1, RIPOR1, RIPOR2, RIT2, RND1, RNF11, RNF112, RNF130, RNF14,
RNF150, RNF157, RNF169, RNF187, RNF19B, RNF217, RNF227, RNFT2, RNMT, RPAP3, RPH3A, RPL15, RPL23, RPRM, RPRML, RPS15A, RPS20, RPS6KA2, RPS6KL1, RSPO2, RTF1, RTN1, RTN2, RTN4R, RTN4RL1,
RTN4RL2, RUFY2, RUFY3, RUNDC3A, RUNDC3B, RUNX1T1, RUSC1, RWDD2A, RXRG, RYR2, RYR3, S100A10, SACS, SAE1, SARM1, SATB2, SCAI, SCAPER, SCG2, SCG5, SCN1A, SCN2A, SCN2B, SCN3A, SCN3B,
SCN4B, SCN8A, SCOC, SEC23A, SEC61A2, SEH1L, SEL1L3, SEMA3A, SEMA3C, SEMA3E, SEPTIN11, SEPTIN3, SEPTIN6, SERBP1, SERPINI1, SERTAD4, SERTM1, SESTD1, SETD4, SEZ6, SEZ6L2, SF3A1, SFMBT1, SFRP4, SFXN3,
SGIP1, SGPP2, SGSM1, SH2D5, SH3GL2, SH3PXD2A, SH3RF3, SH3YL1, SHANK3, SHFL, SHISA6, SHOC2, SHTN1, SIDT1, SILC1, SIPA1L1, SLA, SLC10A4, SLC12A5, SLC17A6, SLC17A7, SLC1A6, SLC22A3, SLC24A3, SLC25A12,
SLC25A14, SLC25A22, SLC26A4, SLC29A4, SLC2A13, SLC2A14, SLC2A3, SLC2A6, SLC30A3, SLC32A1, SLC35F4, SLC36A1, SLC39A10, SLC4A10, SLC4A3, SLC60A1, SLC66A2, SLC6A15, SLC6A17, SLC6A7, SLC7A1, SLC7A14, SLC7A2, SLC7A3, SLC7A4,
SLC7A8, SLC8A1, SLC9A5, SLC9A6, SLC9A7, SLCO5A1, SLF1, SLIT1, SLITRK1, SLITRK4, SLU7, SMARCA1, SMARCA2, SMARCAL1, SMIM10, SMIM10L1, SMIM10L2A, SMIM10L2B, SMIM17, SMIM7, SMOC2, SMPD3, SMS, SMYD5, SNAP25,
SNAP47, SNAP91, SNCA, SNCB, SNHG11, SNRPD3, SNRPN, SNURF, SNX10, SNX16, SOCS2, SOCS7, SORBS2, SORCS3, SOSTDC1, SOWAHB, SP4, SP8, SPATA2L, SPHKAP, SPIN1, SPINT2, SPOCK1, SPOCK2, SPOCK3,
SPPL3, SPRYD3, SPRYD7, SPTAN1, SPTBN2, SPTBN4, SRGAP2, SRP19, SRPK2, SRRM3, SRRM4, SRSF12, SRSF7, SS18L1, SSBP2, SSBP3, SST, SSTR2, SSTR3, SSTR4, SSX2IP, ST3GAL5, ST6GAL2, ST8SIA1, ST8SIA2,
ST8SIA3, ST8SIA4, ST8SIA6, STAU2, STC1, STK26, STK32C, STMN1, STMN2, STMN3, STOML1, STRBP, STRIP2, STX1A, STX1B, STX3, STXBP1, STXBP5, STXBP5L, SUB1, SUGP2, SULF1, SULT4A1, SUSD2, SV2B,
SVOP, SYBU, SYN1, SYN2, SYN3, SYNDIG1, SYNDIG1L, SYNE1, SYNGR1, SYNGR3, SYNJ1, SYNJ2BP, SYNM, SYNPO, SYNPR, SYNRG, SYP, SYT1, SYT13, SYT16, SYT4, SYT5, SYT7, SYT9, TAB3,
TAC1, TAC3, TACC2, TACR3, TAF9, TAFA1, TAFA2, TAMALIN, TANC2, TANGO2, TARDBP, TASP1, TBC1D24, TBC1D25, TBC1D30, TBC1D9, TBCA, TBPL1, TBR1, TCAF1, TCEAL3, TCEAL5, TENM1, TENM2, TERF2,
TESC, TFPI, TFR2, TH, THBS2, THSD7B, THUMPD1, THY1, TIAM1, TIAM2, TIGAR, TIMCC, TIMP2, TIPE1, TLCD3B, TLK1, TLN1, TLN2, TM6SF1, TMED8, TMEM121B, TMEM130, TMEM132A, TMEM150C, TMEM158,
TMEM169, TMEM179, TMEM183A, TMEM183BP, TMEM191B, TMEM191C, TMEM198, TMEM200A, TMEM229B, TMEM35A, TMEM41A, TMEM59L, TMEM64, TMEM74, TMEM74B, TMEM87B, TMOD3, TMSB10, TMTC4, TMX4, TNIK, TNKS2, TNNC1, TNPO2, TOMM70,
TP53BP1, TP53I11, TPM1, TPM3, TPTEP2-CSNK1E, TRAFD1, TRANK1, TRAPPC14, TRAPPC5, TRAPPC6B, TRHDE, TRHR, TRIM23, TRIM3, TRIM32, TRIM33, TRIM37, TRIM46, TRIM66, TRIM67, TRMT61A, TRNP1, TRO, TRPA1, TRPC1,
TRPC3, TRPC4, TRPC5, TRPM2, TRPM4, TRPV2, TSHZ2, TSHZ3, TSNAX, TSPAN13, TSPAN5, TSPOAP1, TSPYL1, TSPYL4, TSPYL5, TSPYL6, TSR2, TSR3, TTC19, TTC3, TTC7B, TTC9, TTC9B, TTL, TTLL1,
TTR, TUBA1A, TUBA1B, TUBB, TUBB3, TUBG1, TUBG2, TUSC3, TXNRD2, U2SURP, UAP1, UBALD1, UBE2B, UBE2D3, UBE2J1, UBE2N, UBE2NL, UBE2O, UBE2QL1, UBE2V2, UBE2W, UBE2Z, UBE3C, UBFD1, UBR3,
UBXN2B, UCHL1, UFSP1, UGCG, UNC13A, UNC5D, UNC80, USP11, USP12, USP13, USP14, USP15, USP27X, USP29, USP33, USP34, USP43, USP46, USP7, USP9X, USP9Y, VAMP2, VASH2, VAT1L, VAV2,
VDAC3, VEGFD, VEZT, VGF, VIP, VKORC1L1, VOPP1, VPS13A, VPS13C, VPS45, VSNL1, VSTM2A, VSTM2B, VSTM2L, VSTM5, VWA5A, VWA5B2, VWC2, VWC2L, WAC, WASF1, WDR17, WDR37, WDR47, WDR48,
WDR54, WDR6, WDR77, WFS1, WIPF3, WNT4, WNT9A, WSB2, WSCD2, XKR4, XPR1, YDJC, YKT6, YLPM1, YME1L1, YPEL1, YPEL4, YTHDF1, YWHAB, YWHAG, YWHAH, YWHAZ, ZBED5, ZBTB10, ZBTB11,
ZBTB14, ZBTB16, ZBTB18, ZBTB45, ZBTB46, ZC2HC1A, ZCCHC10, ZCCHC12, ZCCHC18, ZDBF2, ZDHHC22, ZDHHC23, ZFAND5, ZIC1, ZIK1, ZMAT4, ZMYM2, ZMYM3, ZMYND19, ZNF180, ZNF205, ZNF25, ZNF318, ZNF385B, ZNF436,
ZNF444, ZNF451, ZNF512B, ZNF575, ZNF622, ZNF667, ZNF697, ZNF711, ZNF804A, ZNRF2, ZRSR2, ZRSR2P1, ZSCAN18, ZSWIM1, ZWINT, ZYG11B

Gene set: Probable Neuron-Enriched Genes PMID18171944
Study: PMID:18171944
